PIK-75
Homo sapiens, Harmonizome dataset LINCS L1000 CMAP Chemical Perturbation Consensus Signatures

Set type: small molecule perturbation
Association: gene-small molecule associations by differential expression of gene following small molecule perturbation
Measurement: gene expression by L1000 assay

Decreased expression (2):
TIPARP TTC4
